ANO1 knockdown 96h HCC515
Homo sapiens, Enrichr library L1000 Kinase and GPCR Perturbations

Set type: genes differentially expressed after knockdown, knockout, mutation or overexpression of the named gene
Resource: https://clue.io/

Up-regulated or higher (300):
AMELY, PRM2, FSHB, POU4F2, HOXA10, RNLS, TBX10, MRPL58, NRDE2, HUNK, CT62, TBC1D30, ZNF200, OLFML1, ADRA1A, HABP4, RXRG, PVT1, LRRC1, GPX5, CHRNE, OR3A1, RHEB, MCTP2, KCNJ13,
ZNF518A, EVX1, ZNF157, GPR25, FAR2, CRACDL, MKRN3, SLC19A3, GPR32, LIPE, TRPC5, SMIM2, DUX4L8, LOC1720, ACE, LINC01963, SLC49A3, PDIA5, S1PR1, TAS2R7, ATP6V0E2, VHL, ACHE, TRIM37, RASAL2,
TRPC3, ADAM18, OGFOD3, PHLPP2, TLE1, MTA1, RFPL3S, TCL6, SPATA6L, SCN11A, ZNF771, GADD45A, RNF17, DDR2, MYL10, PCDHA2, MLLT10, PTPN21, CLEC7A, SLC6A7, SUGP1, IGL, PRKCB, ABCB6, VEZF1,
PSG11, DAPK2, YAF2, UQCRFS1, GRM6, DCC, NRG1, SLC35F6, OR2B2, RGS12, GAGE1, ASPSCR1, PKDREJ, CCDC70, ABCC9, SLC7A4, LRRC3, USP4, METTL22, MPL, TMEM140, KRT24, ACSBG2, SLC7A6, POU4F3,
ERMP1, NPHP1, FCN2, LPL, PHF20, BCL2L10, RAB11FIP1, MAST1, SSX7, LOC100131510, CCN5, NBR2, ZNF205-AS1, NRXN1, GCKR, PHAF1, SPATA31F2P, PPP1R14B, PCSK2, CRY2, SIRT1, EHD1, ADGB, GRK4, LINC02249,
STXBP6, SLCO1A2, MCF2L2, TEP1, SCFD1, RPL23AP53, FASLG, SYCE1L, NIN, SLC16A8, DCLK2, LOC100507397, HRK, MROH9, AKR1D1, PNPLA2, SMAD2, KIF25, BMP1, CYB561D2, RBPJL, FAM204A, CTNS, OPN1SW, RBMS2,
GP5, CTNNAL1, BPNT1, GOLGA2P5, LOC729164, AP5S1, FCAR, CAND1, TBX2, PBRM1, PSG1, KAT7, IDI2-AS1, SSTR1, CYP2C9, GRB10, FBP2, ITGAL, SND1, NPR3, PEAK1, FLJ11292, EPO, TMEM238L, L3MBTL1,
KCNAB3, NPRL3, OPRM1, SPTLC3, ACTL7B, GDF15, EBF2, SLC15A3, PRSS23, KRTAP4-7, NTN3, RPL26, MAGEB4, FABP2, TNFRSF11A, RBMXL2, MYEF2, DNMT3L, SLC25A42, SLC5A12, CNTLN, FHIT, TIE1, MUSK, ZNF493,
ARFGAP1, SKAP1, SLC12A6, HYDIN, SPATA2, FAM106A, FAM182B, ARMCX4, NOX3, ANKRD7, NOP53, KLK15, MTRF1L, CYP3A43, BCL3, SCARB1, ERCC2, BRME1, ZNF35, LIMD2, TRIM46, LARP1, CCDC144A, CGREF1, C1orf21,
LOC100130331, LHFPL2, NAGLU, PGK2, NDUFA6, KCNE1, MMRN2, CNN2, MLNR, MORC1, COL4A4, IBA57, ADGRB3, ATF7, RSPH6A, GTPBP10, PYGO1, MAP3K6, LEP, GNL3LP1, CNGA3, XCR1, GRIK2, SPO11, IL12B,
LOC646934, GSC2, OR5I1, FEZ2, ADRB2, C22orf46P, NAALAD2, KCNV2, TCP1, GFRA2, OR7E19P, DKK4, KRT19P2, NME5, RAB26, MYH7B, CLCA2, LLPH, COPZ2, NEURL1, HRH4, EPHA5, HEXA-AS1, MAP2K5, KRT32,
LANCL2, TRPM6, AMOT, CPLX2, NPIPA1, RREB1, NAV2, NOP14-AS1, BAIAP3, NOTCH3, TRMT9B, TTLL5, AKIRIN2-AS1, WSCD2, LARGE1, GABRA4, RNF32, TCN2, ZNF174, ZNF574, MSH4, ABCA5, PAX3, COQ3, MYO7B

Down-regulated or lower (300):
ABCB8, ACAA2, ACTR1A, ADAM19, ADGRE3, ADTRP, AMFR, AMHR2, ANAPC10, AP2M1, AP4E1, APOBEC2, APOBEC3G, ARB2A, ARHGAP1, ARNT2, ASB1, ASH1L, ASIC1, ATP2B4, ATP6AP2, AZGP1P1, BAZ2A, BCAS4, BEND5,
BORA, BTC, CABYR, CACNG5, CAMSAP2, CAPN9, CASR, CCDC7, CCDC88C, CCZ1, CDC27, CDC37L1, CDS1, CEACAM21, CEP135, CEPT1, CFAP410, CHRM5, CIAO1, CIITA, CLDN11, CMA1, COPS7A, COPS7B, COX10,
CRYM, CUX1, CWF19L1, CWH43, CYP4A11, DBT, DDAH1, DENND1B, DHX29, DNAJA4, DOP1A, DRICH1, DSC2, DSE, DUSP3, E2F1, ECE1, EID1, ENTPD5, ERGIC2, ERICH1, F7, FAM168B, FANCL, FASTK,
FBXO34, FBXO5, FGF16, FKBP15, FLNC, FTCD, FZD7, GABPB1-IT1, GLE1, GMEB1, GPR107, GPR3, GPSM2, GRIA4, GRIN2B, GRK5, GRM7, GSN-AS1, GYS2, H2BC12, H2BC3, HAMP, HAUS3, HDAC11, HECW1,
HJURP, HLA-DOA, HS2ST1, HTR1D, HTRA2, IER5, IFNA21, IGF2R, IGH, IGHG1, ING4, INTS5, INVS, IQCE, ITCH, ITPKB, KANK2, KAT6A, KCNV1, KDM4D, KIF1C, KIR2DL1, KLF8, LILRA5, LINC00652,
LLGL1, LMTK2, LOC100129250, LOC100134713, LOC57399, LOC81691, LPCAT3, LSM12, M6PR, MACF1, MACROH2A1, MAL, MAP3K10, MAS1, MCCC1, MCF2L-AS1, MCFD2, MDM4, MEA1, METTL5, MOCS3, MORC3, MRC2, MSX2, NAB1,
NABP2, NACC2, NBR1, NCOR2, NFAT5, NFATC1, NKX6-1, NLRP3, NR2E1, NRP2, NUP153, NUP88, OAZ2, OCA2, OCLN, OPA1, OR1A1, OR2H1, OSBP2, OSGIN2, OTUD4, OVGP1, OVOL1, PACRG, PARG,
PCYT1A, PF4V1, PFKFB4, PGCKA1, PHLDB1, PITPNA, PITX3, PKNOX1, PLEKHA6, PLEKHB2, POLR1F, POP1, PPIB, PRAMEF12, PRKCD, PRORP, PRRC2C, PRRG3, PSG9, PSME2, PTCRA, PTPN1, PTPN2, PTPN9, PTPRJ,
RAB40C, RAC3, RAD17, RAD54L2, RALA, RFPL3, RGCC, RHBDF2, RHD, RHO, RIC8A, RNASEH2B, RND3, RNF19A, RPL3, RPS14, RPS15, RPS6, RUFY2, SAMHD1, SAP130, SARS1, SCAND1, SCN3B, SCN5A,
SDC1, SEMA7A, SFT2D2, SHC1, SHMT2, SIGLEC7, SIK3, SKA1, SLC25A14, SLC25A4, SLC4A4, SLC5A2, SLC66A1, SLC8A1, SMC2, SMIM7, SNRNP27, SOS2, SOX5, SP4, SPRY2, SPTLC1, SREK1, SRSF6, STAM2,
STK16, SVIL, TAOK2, TAT, TCF15, TCP11L1, TECPR2, TES, TESMIN, TFAM, THBS4, TIMELESS, TINF2, TMED5, TMEM165, TMEM63A, TMEM8B, TMOD1, TMPRSS5, TNFRSF14, TNPO2, TRH, TRIM10, TRIP11, TSPY1,
TSPYL4, TTC38, TTLL3, TUBB6, TUT1, TVP23B, UCP1, UPF3B, UQCR11, VPS13D, WDR55, WDR77, WNK1, WNT10B, ZBTB18, ZC3H7B, ZDHHC3, ZDHHC4, ZNF136, ZNF250, ZNF507, ZNF550, ZNF79, ZNF93, ZZZ3
